MYCN SHRNA IMR575 HUMAN GSE80397 6HR RNASEQ UP
Homo sapiens, ChEA3 benchmark signatures

Content: genes that go up after a single transcription factor is knocked out, knocked down or overexpressed (GEO study)

Genes (6):
ENO1 LDHA MCM3 NOLC1 NPM1 NUCLEOLIN
